CPC020 HT29 6H-medroxyprogesterone 17-acetate-10.0
Homo sapiens, Enrichr library LINCS L1000 Chem Pert

Set type: genes differentially expressed after treatment with a drug or compound
Resource: https://clue.io/

Up-regulated or higher (9):
MEAK7, HBB, DSG2, FBXO7, NAXD, NTS, BATF, TBX10, NOTCH1

Down-regulated or lower (6):
CASKIN2, CCL18, AURKA, ACSBG1, CLN5, AP3S2
